Organism: Homo sapiens
Source: Harmonizome dataset Tahoe Therapeutics Tahoe 100M Perturbation Atlas
Set type: drug perturbation
Association: gene-drug perturbation associations by differential expression of gene following drug perturbation
Measurement: gene expression by RNA-seq

Increased expression (100):
DDX1 VCL FMN1 LSAMP EXT1 SYT1 ZSWIM6 TLE4 NALF1 RPL23 VIM PTMA PTPRD TPST1 AKAP12 RPLP1 VMP1 HSP90AB1 RPS12 RPL19 RPL37A RPS3 PRKCA BPTF TPT1
HSP90B1 MSI2 MEIS2 GAPDH PDE3A TCF7L2 NFAT5 B2M NPAS2 EIF1 LPP GBE1 PRRC2C RPS24 SLIT2 SMYD3 TPM1 MAP1B TMSB10 PTPRK THSD4 TMTC2 MYCN SIK2 MYH9
PLPP1 TRIO STAT3 TRIB2 GLCCI1 SOS1 NUFIP2 COL4A5 PSD3 DST FERMT2 ARIH1 GREM2 CRH FNDC3B HSP90AA1 MARCKS ENAH PLAT FNDC3A RAD51B PGK1 ASPH RPS6 LGR5
RPL26 TIMP3 ASH1L POFUT4 CTNNA1 RPS17 FAM107B BCAS3 FTL RPL36 RPL12 RAB7A ANTXR1 SIK3 RPS19 EGR1 KLF6 TPM4 INTS6 STAT1 CTNND1 MAN1A1 TOMM20 HOMER1 RNF213

Decreased expression (100):
IGF2 WDR43 KIAA1217 FTH1 SETD5 GOSR1 HMGA1 PPM1D USPL1 UBE2O GCC2 RPL11 GDF15 WDR49 CEMIP ZNF292 TM4SF1 SART3 HYCC2 TIGAR G2E3 DIAPH3 KCNMA1 CCNL1 RFX7
VGLL4 CD55 ROCK1 NCOA2 KIF13A MLLT10 SKIC3 HMGB1 CNOT6L UGP2 ATP13A3 MPHOSPH9 PPP4R3A OSBP GSPT1 NOL11 TP53 NT5C2 HAND2 DNAAF9 BUB3 SF3B3 PNPLA8 KIF1B TCERG1
CGGBP1 RNF4 SIN3A SIAH1 SRPK2 RREB1 GSK3B HAUS6 ANXA2 ACBD3 IARS1 CSE1L GID8 RNMT FUS CCT6A GADD45A XPO1 TRMT112 OTUD4 SHTN1 PPP6C ATAD2 LAMA5 NDC1
PDCD10 FOXK2 PRRC1 ACSL4 TRIP4 ACSL3 GEMIN5 EWSR1 MTMR12 CCNT2 PTGS2 KIFAP3 FASN MANBA SH3KBP1 RIOK3 FBXO45 CCDC59 MIGA1 TUBA1B SP3 SERPINA1 IMPA1 CYLD PLXNB2

Gene list: PH-797804_CHP-212
PH-797804 perturbation in CHP-212 cell line (Tahoe Therapeutics)
